Organism: Homo sapiens
Source: BioGRID ORCS
Library: Human CRISPR Library v.1.1 (CRISPRn, knockout, Cas9)
Format: Pool, negative selection
Genes scored: 17995
Analysis: BAGEL
Hit criterion: Score.1 (Bayes Factor) > 0.0
Study: Behan FM (2019), PMID 30971826

Hits (1707):
RSL24D1, UBB, GRB2, SLC4A7, EIF1, SMC4, YBX1, WDHD1, GGTLC2, RPL13A, SEC61A1, H2BC21, POLR3B, EIF2B2, PPWD1, ADAR, UBTF, SEH1L, MCM2, PLK4, PSMD11, LSM7, YJU2, RPL36, PAFAH1B1,
EIF3A, EFTUD2, INTS9, CLP1, CFL1, RAD51, CHEK1, RPL36A, RTF2, ALG2, MVD, RPA1, ARL2, SKIC8, PRAMEF6, NSF, UPF2, H2BC15, VPS25, TIMM13, MED17, USP39, FIS1, CDK1, RBX1,
MED14, LYRM4, TRIAP1, WDR75, LSM5, CARS1, EIF3CL, RPS11, PCNA, IARS1, CHMP2A, SYMPK, GPKOW, GMPPB, EIF4E, PSMA5, SPOUT1, NRDE2, CHMP4B, GART, CAPZB, ATP6V1A, TUBA1B, RPL27A, RPL38,
SPC25, SNW1, DNM2, DNAJC9, DHFR, DHDDS, DDX56, DARS1, CTDP1, CSE1L, CPSF3, COPB2, CNOT3, CKAP5, CENPM, CDC7, CDC27, CDC16, CCT3, BIRC5, BCL2L2-PABPN1, BANF1, AURKB, ATP6V1C1, ATP6V0D1,
ATP6V0C, ARIH1, ANAPC10, ALG1L1P, ADSL, ACO2, ABCE1, YRDC, YARS1, WEE1, WDR33, WDR1, VCP, UXT, UBL5, UBE2I, UBA52, U2AF1, TYMS, POLR1F, TRAPPC3, TOP2A, TIMM23, TIMM17A, TICRR,
THOC2, TBC1D3F, SUPT5H, SRSF3, SRSF2, SRP54, SRP19, SNRPG, SNRPF, SNRPE, SNRPD3, SNRPD1, SNRPA1, SMU1, PRELID3B, SF3B5, SF3B3, SF3B6, SF3A3, SF1, SEC13, SARS1, SACM1L, RUVBL2, RRM1,
RPSA, RPS8, RPS7, RPS4X, RPS3, RPS29, RPS28, RPS23, RPS21, RPS20, RPS19, RPS18, RPS16, RPS15A, RPS15, RPS14, RPS12, RPL8, RPL7A, RPL5, RPL37A, RPL34, RPL32, RPL31, RPL30,
RPL3, RPL26, RPL23, RPL21, RPL18A, RPL17, RPL15, RPL13, RPL12, RPL11, RPA3, RGPD6, RCC1, RBBP4, RANGAP1, RAN, QARS1, PUF60, PSMG4, PSMC4, PSMB3, PSMB1, PSMA6, PSMA3, PSMA2,
PSMA1, PRPF38A, PRPF31, PRPF19, PRELID1, PPP4C, POLR2K, POLR2F, POLR2D, POLR2B, POLR2A, POLD2, POLD1, PHF5A, PHB2, PHB1, NPIPA5, NOP58, SNU13, NEDD8, NCBP2, NARS1, NAA50, MFAP1, MED6,
MED4, MED22, MED20, MED18, MED11, MDN1, MAT2A, MAGOH, MAD2L1, LSM3, LSM2, LRR1, LCE1E, KIF23, KIF11, HSPA9, H2BC7, H2BC3, H2AC17, HAUS1, GTPBP4, GSPT1, GPN2, GMPS, GINS1,
FAU, FAM86B1, ESPL1, ERH, ERCC3, EIF4A3, EEF2, EEF1A1, DTYMK, DTL, VARS1, BYSL, SRSF7, ATP6V1E1, CIAO3, MCM5, HMGCS1, MARS1, NCBP1, EIF3F, POLR3H, ORC6, PSMA7, COPB1, SSU72,
SPC24, GINS2, ACTR10, EIF3B, PRMT5, PCID2, GTF2E1, NUTF2, MCL1, NSA2, PSMD6, POLR2C, DIMT1, RPL23A, XAB2, U2AF2, RPP21, PPP1R8, DKC1, POLR2G, ABCB7, PSMC6, MPHOSPH10, TSR2, GTF2E2,
NUP133, CDK7, SF3B2, PSMC5, CHAF1B, SF3B1, PPAN, RPA2, CENPK, TAF6, EIF6, TSG101, TSLIG1, ANAPC1, TINF2, MCM7, MAK16, DDX47, DDOST, TBCB, UBE2M, XRCC6, PHAX, SAE1, HAUS6,
RHEB, EIF5A, PABPN1, SKP1, RPLP2, UFD1, WDR43, RRN3, FBXO5, CCNK, BUB3, PRPF4, RPL7L1, CDC20, NUBP1, RBMX, ATP6V1H, PLK1, CCND1, SAMM50, SFPQ, PRPF8, POLA2, RSL1D1, POLR3A,
DYNC1I2, RPLP1, PPIL4, CDT1, IGBP1, ECD, LTO1, UTP6, MCM3AP, VPS53, GTF2B, ALG11, TAF1B, SNRNP200, NUS1, TRMT112, TUBGCP4, RPS13, SNAPC3, PMF1, SUPT4H1, CHMP6, PYROXD1, CPSF2, TUBGCP3,
IMP4, CCT8, RBM17, SS18L2, ALG1, NAPA, GRPEL1, EXOSC3, CLSPN, GPN1, GTF3C1, MYC, ATR, ATP5F1A, TELO2, ATP6V1B2, RPS2, PDCD11, TUBB, NAT10, ILF3, VIRMA, SUPT6H, ACTR2, PAK1IP1,
HNRNPK, RACK1, VDAC1, COPS5, EIF3D, INTS11, PNO1, KRTAP5-10, CFAP298, USP37, PSMB2, GINS4, ISCU, HEATR1, PCYT1A, RAD51C, YKT6, MED31, TRAPPC1, CHCHD4, DDX21, PCF11, SART3, PPIA, RPF2,
RPP38, SRSF1, ACTL6A, KARS1, PSMC2, SRBD1, EIF2B3, TPX2, DMAP1, HINFP, HAUS4, MED28, PRPF38B, GUK1, OSGEP, ACTB, DDB1, CDC23, SMC1A, CDK9, METTL16, TTC27, PSMB5, RPL22, PSMB4,
ANKLE2, COG3, PELO, MAEA, SNRNP25, HAUS5, UTP15, CDC45, PSMA4, PPIL2, RPL24, IPO13, PFAS, YPEL5, RPS5, COPG1, CDC5L, POLE, PCBP1, RPAP1, PRIM1, FARSB, RFC2, DHX15, LETM1,
PSMC3, HSPA8, CCT6A, LUC7L3, CMPK1, USP5, RPLP0, SNRNP27, RCL1, ZPR1, POLR2E, LSM4, EIF2B4, NDUFC2-KCTD14, CTCF, BCAS2, CTR9, DNAAF10, MTREX, UBR4, ELL, DDX49, NUP85, TANGO6, COPS6,
EIF3I, EXOSC9, TBL3, RBBP5, ZNF407, NCAPG, SPCS3, NAPG, RBM25, POP5, GTF2A1, FDPS, MFN2, PKMYT1, EIF2S3, AFG3L2, CRNKL1, OGT, PSMG3, PMF1-BGLAP, COPZ1, GTF2A2, SYF2, RRS1, EPRS1,
PRC1, NIFK, PMPCB, SDAD1, SNRPD2, NOP16, SNAP23, DAD1, RPL19, NAA38, KPNB1, ACTG1, PDCD7, DONSON, ERBB3, TRNT1, SNRPB2, OGDH, SLC25A3, LAS1L, FIP1L1, WDR3, RRP12, MED27, PPP1R10,
WDR7, RAC1, RFC5, XRCC5, DUT, NOP56, TTI1, AKIRIN2, PSMD12, ZWINT, NUP88, BRF2, AAMP, POLR2H, ELP4, TCP1, DYNLRB1, SNRNP70, RACGAP1, CCNA2, DCTN6, CENPW, NPAT, UTP20, POLR3F,
PPP1CB, CSTF3, RPL10A, NOL9, ANAPC4, INTS7, DHX37, BRIX1, HNRNPL, LTV1, GTF3C5, DBR1, WDR82, RRM2, TOMM40, RAB10, GTF3C2, FECH, COPA, CDC37, NUF2, HAUS7, TBP, USPL1, TFRC,
EIF4G2, TPT1, LSM11, TRAPPC8, PTPN11, BUD23, EXOSC6, DSN1, RHOA, RPL27, ELP3, NEDD1, TOPBP1, PWP2, ABT1, FCF1, WTAP, MCM6, TP53RK, RBM14, RPP30, TIMELESS, LARS1, MTOR, RPS24,
SYS1, SMC3, SDE2, ZNHIT2, RPS27A, INTS4, RNGTT, PPAN-P2RY11, PSMD3, CENPC, POLR1A, POLD3, SNAPC4, THOC3, CCT4, PNN, NVL, WDR18, WDR70, MED12, RPL35, RPL18, AQR, RGPD2, NSL1,
EIF2B5, DDX18, NPLOC4, CRCP, CCNH, NIP7, NOP14, NUP155, UBA6, FDFT1, PDRG1, DDX10, DDX20, RPS6, ARFRP1, ZCCHC9, POT1, PRPF3, EXOSC2, EIF3M, TAF12, ELOB, CENPN, POLR1B, PSMB7,
EIF1AD, CCT7, TOMM22, CCT2, POLR2I, CDK11A, ATP6AP2, SLC35B1, UPF1, RARS1, TOP1, TUT1, RPS9, PPP2R1A, FARSA, POLR1C, SUPT16H, UROD, URI1, TXNL4A, SF3A2, SF3A1, RUVBL1, RPL14, RNMT,
RABGGTB, NUDT21, IMP3, CDC123, UBA2, GARS1, RFC4, ACIN1, RFC3, ATP1A1, NOL6, GOLGA6A, RIOK2, USP17L5, NOL10, CIAO2B, RBBP6, PRPF40A, POLA1, SCFD1, SON, CTPS1, DNMT1, H2BC9, SUMO2,
TUBA1C, VPS28, RPL7, ELAC2, EIF3G, NOL7, PPP1R15B, PLRG1, ANAPC2, EXOSC4, TNPO3, PNPT1, DNAJA3, NASP, UBE2H, PCBP2, NPM1, CRKL, KIN, NMD3, HJURP, LSM10, WDR12, PES1, UTP25,
SDHC, EIF4A1, LCE1F, GNL3, HAUS3, PSMD13, WARS1, GTF2F2, TRMT5, GTF2H2C, ERVW-1, HCFC1, POP7, NRF1, ATP5MG, POP1, UTP18, MTHFD1, TAF10, CHERP, ALG14, XRN1, RAE1, RPL4, UBA1,
UBAP1, LONP1, ADSS2, POLR2L, PFDN6, AARS1, LIN52, EXOSC7, MMS22L, SRP68, DNAJB6, GBF1, INCENP, TERF1, PFDN2, SEC61G, OPA1, ATP6AP1, WDR36, CLNS1A, NGDN, TBCD, NCAPG2, MIS12, BUD31,
FZR1, RPL6, BRF1, KANSL2, DDX54, SNRPB, POP4, ARCN1, EIF3E, ERCC2, POLE2, PSMB6, DCTN3, PSMD14, MED29, NLE1, TARS1, PREB, GEMIN8, STN1, RMP64, NAA20, ATP6V1D, RTCB, POLR3C,
CAP1, COPS4, ZNF335, RBM42, GGPS1, LIMS3, FDX2, CCNC, U2SURP, CCDC174, CEBPZ, KRTAP9-4, RABL2A, CDC73, EIF3C, TRRAP, TXN, SNAPC2, INTS2, SNRNP35, CHAF1A, PRMT1, ATP5F1D, MTBP, MED26,
POMP, PIK3CA, RPP14, BRD4, SSRP1, BIRC6, DBF4, KAT8, SOD1, COXFA4, RPF1, PSMD2, NUP160, TRIM49D1, DYNC1H1, ATP5F1C, POM121C, POLR2M, SF3B4, FTSJ3, TRAPPC11, MCM4, RABGGTA, ATP6V1G1, DDX23,
BET1, SAP18, TAF1C, CEP55, TIMM44, RRP9, INTS8, RNF113A, TFIP11, FBL, MAX, ASCC3, CENPE, DHX33, CENPI, SMNDC1, COPS2, MEPCE, UAP1, TSR1, TBCA, HMGCR, PGAM4, NOB1, NUDC,
NOC2L, TIPARP, PMPCA, COPE, EXOSC8, AP2M1, PAF1, STX18, IPO11, HTATSF1, SPCS2, SAP30BP, GEMIN5, GTF2H1, RAD1, H3-3B, UTP11, PRDM10, ATP6V0B, IFITM3, RRP1, RFPL4AL1, PRAMEF5, ZBTB35, ZBTB11,
SMC2, KNL1, TPR, SCD, HNRNPH1, RNPC3, MED9, YTHDC1, ISY1, RPAP2, POTEJ, HUWE1, LEMD2, CSNK1A1, MED16, SLC7A6OS, SPDL1, RIOK1, URB1, GNL2, EDF1, IDH3A, H2BC4, NCAPH2, H3-4,
ZC3H13, MCRS1, THAP1, CWC22, EIF2S1, DPY30, HYPK, NFYC, WBP11, DR1, TRAPPC2, GTF3C4, CCDC86, RPN1, MED24, ELOC, KRTAP5-6, KRTAP5-11, DHFR2, YEATS4, SRP9, ETF1, THOC5, DGCR8, NAA25,
BMS1, PGS1, NUBP2, CUL3, LCE1A, DDX27, NFYB, CPSF6, IMPDH2, TEX10, H2AC16, MRPS21, PPP1R12A, SMG5, ITGB1, SMARCE1, NCAPD3, MCM3, DHX16, ORC1, SRSF10, PSMD1, DNAJC17, ATP5PO, EXOSC1,
TSC2, NKAP, PGGT1B, SLC25A38, DPH3, OSBP, MRPL34, CHMP7, XRN2, GNL3L, RRP7A, INTS3, VMA22, EXOC5, PPP1R2, PWP1, ELP1, NUFIP1, HUS1, TPRKB, TUBGCP6, CIT, TTK, FAM32A, DCTN5,
ANAPC5, RBBP7, NUCLEOLIN, TAMM41, UBE2L3, POTEM, G6PD, RFT1, POLR3K, SRCAP, PPP2CA, KCMF1, GMNN, SNAPC5, PABPC1, ISG20L2, GPN3, CSNK2B, FPGS, LSM6, CENPA, PAM16, IDI1, KRTAP9-6, MASTL,
RAD17, SNAPC1, FNTA, IMMT, TAF1, NHP2, USP36, RPS10, TIMM9, ZNF830, ECT2, PRP4K, CTC1, CRLS1, TRAPPC5, CHMP5, HARS1, SUZ12, RPAP3, FSAF1, STX4, GRWD1, AIFM1, CDC6, KRR1,
EXOSC5, ATIC, H2BC11, NBAS, CCT5, TUBG1, MAU2, H2AZ1, RBM19, PDPK1, SLU7, VCY, INTS1, SART1, BUD13, NDUFB9, PISD, IFNL2, MZT1, PDCD6IP, SLC39A7, DPAGT1, POLR3E, KIF14, RPN2,
IK, SMARCB1, LRRC4C, GEMIN7, SRP14, SMG6, BCCIP, TAF2, DSCR4, SMG1, SNRPC, MAD2L2, THG1L, ABCF1, VHL, H2AC15, TMA16, NOM1, POLR1E, PELP1, NUDT4, SENP6, RPL35A, PGAM1, UBE2S,
GEMIN4, THOC7, KANSL3, H3C14, CCAR1, ATP5PD, GTF3C3, LENG1, DHX8, HNRNPU, RAD9A, PPP4R2, RRP36, MED7, VPS37A, VPS18, H2AC14, SRRM1, AK6, GINS3, TSC1, RRP15, TIPIN, PTPN23, PSMC1,
RIMBP3B, SRRT, HNRNPM, YWHAE, TOMM20, PSMD4, EIF2S2, PDCD2, ALG10B, HGS, EAF1, PNISR, ESS2, SDHB, WDR24, NAA10, KLF5, IRF2, CNOT9, EEF1G, SLBP, ALDOA, VPS29, PRPF18, WDR26,
CIAO1, RTEL1, CSTF1, BCS1L, BTF3, NFYA, AATF, EWSR1, ESF1, MED8, DHPS, GTF3A, MED30, WDR5, STRAP, NOP10, SUPV3L1, SUGT1, NELFB, CDC42, URB2, HSPE1, CRCT1, SNRPA, YAE1,
RAP1B, SPRR1B, ATP6V1F, RIF1, YY1, KRTAP4-11, UTP4, DHX36, DDX42, RPS19BP1, TTC1, HNRNPC, EIF5, SBDS, DDX41, USP10, DCP2, LSG1, CMTR1, AGAP6, DROSHA, GABPA, RPE, FKBPL, BTAF1,
PRR13, CENPL, SDHD, CDK6, MCM10, COX17, PFDN1, MED10, VPS16, RINT1, AHCTF1, SNRNP40, CCDC144A, KRTAP5-8, RPL28, DDX24, RPIA, EBNA1BP2, CLTC, PRPF6, SPRR2G, CD44, GLUL, NDUFB3, NUP214,
CTU1, KRTAP4-7, MDH2, EXOC3, ELP2, RBMX2, GOLGA8M, AURKA, ORC5, H2BC17, NUP107, MRPL43, DEXI, TIMM8A, MARCHF5, TRPM7, ATP5F1B, SSB, EMC3, DLST, POLRMT, TAF1D, FKBP1A, RFC1, KAT5,
EIF5AL1, ALYREF, CTNNBL1, RNF20, AFG2A, PCNT, YJU2B, BCAP29, PPIAL4G, TDP2, RBBP8, ZNG1C, ZNG1A, VPS35, ARGLU1, SKIC2, ACTR6, H2BC26, RAMAC, TAF1A, NCAPH, RPTOR, TOP3A, EXOC1, TRIM28,
ALG13, DCTN2, BCLAF1, SKIC3, AFG2B, RTF1, CDCA5, EIF3J, SLC7A1, MYBL2, TIMM50, NDUFB10, DNAJC8, ATP2A2, AHCY, THAP5, MED23, SEM1, SGO1, PSMD8, H3-5, RBM39, ILK, GGTLC1, EXOC8,
MRPL24, ZNF574, H2AC12, BDP1, GOSR2, HSPA5, GEMIN6, SERBP1, GAK, NOP53, DCAF15, MARS2, CACTIN, VPS50, FAM86C1P, INO80, SRFBP1, RNF168, WWTR1, ATXN10, METTL14, ARPP19, LIN9, SRSF11, GPATCH1,
PTMS, NOL12, CD3D, VPS26A, CDC40, OTOP1, USP17L10, TFAP4, GNB1L, ZNF492, GID8, LIMS1, NIPBL, CHORDC1, RMP24, CCNL1, SNRNP48, HSCB, HNRNPA2B1, MED21, AP3S1, TAFAZZIN, ATRIP, PKM, NUP35,
SRP72, ZNF236, TMEM242, RBMXL1, COPS8, WDR55, E4F1, LGALS9C, ZNF207, MNAT1, EIF3K, AKR1B15, DDX46, KRTAP5-1, TMA7, AK4, BANP, GFPT1, HBS1L, TAF5, TMEM183A, TMEM258, RPP40, PTPA, RRAGA,
SNF8, SUB1, NUMA1, LCMT1, CCDC144NL, MPHOSPH8, CINP, DNAJC19, MRPS18A, TSEN2, NOPCHAP1, GTF2H2, MRPS28, DRD5, RAB7A, COX7B, MEAF6, VCX2, RAG1, RBM8A, TUBGCP2, FDX1, LAGE3, ANAPC11, NOL8,
MIS18A, LGALS9, TAF7, DEF8, DLAT, NUP98, RFK, RPAIN, RPL10, FCGR1BP, SOD2, MRPS10, SLC16A1, SCGB1C1, SETD1A, NDC80, ANKRD49, MRPS14, KRT86, ANLN, RPL37, CXXC1, TADA2B, TGS1, GLRX5,
THOC1, PPP1R7, MCMBP, NUP93, MYBBP1A, MIOS, FAM25A, PPRC1, PTK2, RNPS1, SLC9B1, HIGD2A, GPS1, SCYL1, RAB28, KIF4A, GFER, EED, TXNRD1, SHQ1, H2AC11, INO80B, GET3, H3C13, ACACA,
SBNO1, SIN3A, GPHRA, ODR4, MRPL17, XPO1, C12orf75, 729574, TFAM, CCDC38, YARS2, ERBB2, NFRKB, HLA-B, MRPL57, VMA12, KMT2A, POU5F1, PARL, TTI2, HNRNPA1, SSX1, LAMTOR3, DDX52, PPAT,
ENY2, NUP205, HMGCLL1, ORC4, NRBP1, CDCA8, RABIF, AK2, RAPGEF1, TUBGCP5, NOL11, EFHD2, MYH9, VBP1, PPP2R3C, COX5A, AGAP2, PI4KB, TCOF1, EGR2, PKP4, DDX1, SLC35F2, DDX11, RHOQ,
UTP14A, EIF1AX, PRAMEF22, EEF1B2, H2BC6, SFTA2, POLR1D, GET4, TBC1D10C, TTF1, ATAD3A, ZNF431, LCE2D, IFNA16, ISCA1, RSU1, TUBG2, CDC26, DNTTIP2, HIRA, DDX5, OCIAD1, ATP6V0E1, NOC3L, PIK3C3,
BMF, SPTSSA, RNASEK, HAUS2, NELFCD, PPIL1, CTDNEP1, UTP3, SPTLC1, SUDS3, DOHH, BUB1B, ARL6IP6, ISCA2, SVBP, ILF2, TBCC, KRTAP5-5, USP8, EZH2, SPDYE1, ZNF705G, NDUFB7, HIKESHI, OXA1L,
ZNHIT6, DDX55, KRTAP4-8, NACA, NFS1, EDC4, AKTIP, HP, AVEN, RPEL1, PRB4, TIMCC, KERA, MS4A7, NMT1, NT5C1B-RDH14, KRTAP5-3, MRPL55, H2AC4, MRPL36, PRKRA, POU5F1B, H2AC18, SOFU1, BRAP,
TRIM73, FAM185A, ZNF593, ARPC2, RBM22, H2AJ, ATP23, ELF2, CCNB1, TAS2R46, HSP90B1, CHRFAM7A, EXTL3, MED1, EXOSC10, IL36R, CDC25A, TMEM167A, LMO7DN, DUXA, IFTAP, FBXW10B, PYURF, MTRF1L, LIAS,
NCF1, PRAMEF1, CDRT15, ABCB5, CENPH, TMEM50B, PDHA1, NDUFAB1, AP2S1, TP63, KANSL1, UBE2V1, LCE5A, ATP5ME, POTED, SPTLC2, GAPDH, FAF2, SSX2, HAT1, ICE1, ARHGEF35, RTRAF, MCPH1, IARS2,
BACC1, RNF145, ARID2, CEP57, HK2, ANKRD11, SNAI2, STIL, ACOT2, CPSF4, SLC35D2, MRPL10, MT1E, WNT6, UQCRFS1, TOR1AIP2, BNIP1, ANKRD52, CIAPIN1, MRPL9, TIPRL, H3C11, H4C9, RASA4, PRAMEF7,
UFC1, NCAPD2, WDR59, GAREM1, NKAPD1, ENO1, H2BC8, MAGED4, SLC3A2, ATP5PF, ASNSD1, BUB1, SKA1, EFL1, TAF13, ZRSR2, ZNF468, MRPS30, TIMM29, MRPL35, COMMD6, MSTO1, ING3, DDX6, PDAP1,
SRF, TXNL4B, SASS6, SRPRB, EIF1AY, LENG8, TRAM1L1

Screen: Cell-essential genes in HARA
Genes with a Scaled Bayesian Factor (BF) greater than 0 were identified as fitness genes (hits) for this cell line in this CRISPR screen. The modified BAGEL analysis computed gene-level BFs by the sgRNAs by averaging them instead of summing them. A 5% FDR threshold was used.
Cells: HARA (Lung Squamous Cell Carcinoma Cell Line)
Setup: Timecourse, 14 Days
Phenotype: cell proliferation
